Organism: Homo sapiens
Source: Enrichr library LINCS L1000 Chem Pert
Set type: genes differentially expressed after treatment with a drug or compound
Resource: https://clue.io/

Up-regulated or higher (50):
APLNR, ART3, ATP8B2, BACE1, BAHCC1, BAX, BHLHE40, CACYBP, CARTPT, CCDC102B, CDC14B, CIB2, CRYZ, CXCR4, EAPP, ERBB3, FZD7, GZMK, ICA1, IDH3A, ITGB4, KAT8, KIAA0753, KYAT3, LMO4,
MAB21L1, MTHFR, NPR2, NR1I2, NSUN5, NT5DC2, P2RY14, P2RY2, PAFAH1B3, PID1, PLEKHH3, POU4F2, PPP2R5B, RBCK1, RENBP, TJP1, WHRN, ZNF783, ZNF79, ZNHIT2, ZNHIT3, ZNHIT6, ZSCAN2, ZWILCH, ZWINT

Down-regulated or lower (95):
AASS, ABCA4, ACKR1, ACVR1B, ACVRL1, ADCY9, ADRB2, AKR1B1, ARHGAP35, ARHGEF3, ARL6IP4, ARRB2, ATN1, ATXN10, ATXN7L1, BABAM2, BAIAP2, BET1, BHLHE40, CA4, CBR3, CCL11, CD6, CDC16, CDC40,
CDK10, CHMP1B, CLCNKB, CLN5, CSTF1, DENND5B, DPF2, DPP6, EHD2, ELAVL4, ESR1, ETF1, FDFT1, FOXA2, FOXG1, GAPDH, GATA3, GLI2, GOSR1, GPLD1, GPR137, GYG2, HADHB, HCG4, HDAC6,
HEMK1, HLF, HTR3A, IL12A, IQCH, ITGA2B, JPT2, KCNF1, LHCGR, LPGAT1, LRRC15, MELK, MNAT1, MRPL19, NOTCH1, NTRK2, PCM1, PKP3, PLK1, PLS1, PODNL1, PPAT, PPIC, PPID, PPP1R14B,
PTPN13, QTGAL, SH3BP5, SMARCC1, SMNDC1, SPACA9, SPDL1, SPEN, TBC1D1, TDRD3, TGFB2, TGM1, TGM2, TMEM164, TMEM267, TMEM97, URI1, XBP1, YJU2, ZC3H7B

Gene set: CPC006 U937 6H-pkcbeta inhibitor-10.0
